# CPC005 A375 6H-oxotremorine sesquifumarate-10.0

Organism: Homo sapiens
Source: Enrichr library LINCS L1000 Chem Pert
Set type: genes differentially expressed after treatment with a drug or compound
Resource: https://clue.io/

Up-regulated or higher (36):
ABR, ALDH18A1, AMIGO2, BMP2K, BMP7, CALU, CDC14A, DCAF11, DECR2, DPT, FAM131B, FMO2, HNRNPH2, ITGB5, LMX1B, MAP2K2, NCR3, NOX4, NPAS1, NRXN2, NSUN6, PLEKHH3, POLR1HASP, PPIA, RTN3,
TALDO1, TANC2, ZNF451, ZNF839, ZNF84, ZNF93, ZNHIT1, ZNRF4, ZP2, ZPBP, ZRSR2

Down-regulated or lower (22):
- COMT (catechol-O-methyltransferase)
- CYP2C9 (cytochrome P450 family 2 subfamily C member 9)
- AAGAB (alpha and gamma adaptin binding protein)
- XRCC4 (X-ray repair cross complementing 4)
- DENR (density regulated re-initiation and release factor)
- DNAJB5 (DnaJ heat shock protein family (Hsp40) member B5)
- ATG3 (autophagy related 3)
- MAMLD1 (mastermind like domain containing 1)
- FGA (fibrinogen alpha chain)
- ATXN7L1 (ataxin 7 like 1)
- ELL2 (elongation factor for RNA polymerase II 2)
- DHDDS (dehydrodolichyl diphosphate synthase subunit)
- CEP83 (centrosomal protein 83)
- HADHB (hydroxyacyl-CoA dehydrogenase trifunctional multienzyme complex subunit beta)
- TIMCC (TIM double twin CX3C motif chaperone)
- FAM149B1 (family with sequence similarity 149 member B1)
- DDR1 (discoidin domain receptor tyrosine kinase 1)
- EPS8L2 (EPS8 signaling adaptor L2)
- ASAP3 (ArfGAP with SH3 domain, ankyrin repeat and PH domain 3)
- MTF2 (metal response element binding transcription factor 2)
- FAM135A (family with sequence similarity 135 member A)
- CACNB1 (calcium voltage-gated channel auxiliary subunit beta 1)
